Set: BRD-A35511923_-666_MCF7_6.0_h_10.0_um
Species: Homo sapiens
Database: Harmonizome dataset LINCS L1000 CMAP Signatures of Differentially Expressed Genes for Small Molecules
Set type: small molecule perturbation
Association: gene-small molecule associations by differential expression of gene following small molecule perturbation
Measurement: gene expression by L1000 assay

Increased expression (3):
MAP7 TOB1 AZGP1

Decreased expression (9):
- COL4A2 (collagen type IV alpha 2 chain)
- SPARCL1 (SPARC like 1)
- SPARC (secreted protein acidic and cysteine rich)
- KCNJ16 (potassium inwardly rectifying channel subfamily J member 16)
- EIF5A (eukaryotic translation initiation factor 5A)
- RGCC (regulator of cell cycle)
- CRABP1 (cellular retinoic acid binding protein 1)
- RGS5 (regulator of G protein signaling 5)
- COL4A1 (collagen type IV alpha 1 chain)
